Tet2 KO mouse GSE27816 sample 3127
Mus musculus, Enrichr library Gene Perturbations from GEO

Study: GSE27816
Set type: genes differentially expressed after knockdown, knockout, mutation or overexpression of the named gene
Resource: http://www.ncbi.nlm.nih.gov/geo/

Up-regulated or higher (269):
Zfp26, Upf1, Perp, Rpl28, Tfec, Naip6, Krt18, Slc15a2, Ift140, Crlf2, Dhrs3, Rps27rt, S100a4, Ubc, Prkaca, Nlrc5, Zmpste24, Manea, Sec16a, Lrwd1, S100a10, Paqr7, Igh-VJ558, Pbdc1, Rsl1,
Ssr2, H2-Q7, Tomm34, Tmem170b, Polr2i, D2hgdh, Commd8, 1110059G02Rik, Crls1, Myadm, Gltp, Rpl3, Cers6, Clta, Cat, Spib, Uba52, Mims2, Cenps, Rps28, Sumf1, Map3k5, Hexb, Mfsd6, Clec4a2,
Comt, Pebp1, Lst1, Tmem185b, Tefm, Lpcat2, Nrp, Mars1, Fam13b, Gabarap, Ndufb7, Coa3, Acat2, Mir1931, Gbp2b, Jund, Glo1, Cd74, Decr1, Ino80c, Akr1a1, Gzmb, A730056I06Rik, Ncapd3, Kctd6,
Prr13, Tma7, S100a6, Atp6v1f, Gm2223, Rbks, B2m, Rbm45, Cd48, Cul1, Fxyd5, H2-T22, Ubald2, Eif4a2, Trappc8, Egr1, Atp5f1e, Lratd2, Tmx4, Hsd17b12, Urod, Atp5f1d, Cish, Cited2, Ighg3,
F2r, Gt(ROSA)26Sor, Stat1, Ftl1, Coq8a, H2-Q6, Gdf3, Selenop, Ecm1, Dusp1, Hyi, 2310022A10Rik, Gng12, Cpa3, Brk1, Dap3, Hmga1b, Kdelr1, Slc6a9, Nnt, Lyz2, Gm17586, Ly6c1, Igkv12-46, Apobec3,
Osbpl8, Cma1, Ehd4, Yaf2, Tbrg1, Plaat3, Cndp2, Gm5526, S100a11, H2-Eb1, Ddx3x, Ndufa6, Rab32, Ptp4a3, G6pdx, Uqcc5, Pigbos1, Eeig2, Ppil1, Tax1bp3, Tph1, Cnpy4, Nemp2, Fabp5, Trmt112,
Slc36a4, Sfxn3, Itm2c, Fuca1, Ffar2, Vamp7, Bloc1s2, Lpar6, Rnase6, Igkv8-30, Hmga2-ps1, Acsf2, Dap, Adam17, Ndufb11, Gdpd3, Ehbp1, Rab5c, Slc35e2, Mrpl32, Oxnad1, Fos, Ifi44l, Lyz1, Hexa,
Smim7, Akr1b1, Prpf31, Rgs1, Emilin2, Mob3a, Gm12481, Gbp7, Trf, Klf6, Mboat1, Ndufa13, D10Ertd709e, Ccr2, Akr1c12, Lilrb4a, Slc2a1, Wdr7, 5330406M23Rik, Scin, Ccl4, Pros1, Coro2a, Tmem71, Pla2g7,
Selp, Nfyc, Tceal8, D030002E05Rik, Tmem80, Lrrc8b, LOC100504128, Rnf217, Hint1, Tpm3, Il1rl1, Mitf, Nenf, Rgs18, Selenow, Eif3i, Fcer1g, Ss18l2, Mansc1, Ifi202b, Rpl35, Uap1, Saraf, Eif2s3x, Vps26a,
Ppil4, Prdx2, Sec61g, Smim3, Adipor1, Xist, Adgrg1, Pym1, Gja1, Utrn, Borcs5, A130088B03Rik, Polr3gl, H2-L, Idh1, Psmb9, Akr1c13, Fcer1a, Deptor, Gon4l, Erdr1x, Pkd2, Lyplal1, Btg1, Ier3,
AU022434, Dlg3, 1600014C10Rik, Spsb4, Lamtor4, Trim65, Rnf126, Cadps2, Vim, Gask1b, Mrps30, 3930401B19Rik, GM3601, Rbak, Pip4p2, Slc35e3, Tet2, Dusp6, Timmdc1

Down-regulated or lower (331):
Igll1, Gar1, Manf, Ranbp1, Pfas, Fxn, Rcan3, Ca1, Ctdsp1, Iws1, Psmb5, Polr2g, Dhx9, Anxa3, Pigf, Hp, Vma21, Tmem234, Mnd1, Srsf7, Slc25a14, Lamtor3, Adi1, Gdap2, Hdac1,
Wfdc17, Coxfa4, Ncf4, Pcna, Pou2af1, Rida, Cacybp, Cxcr4, Tent4b, Pcnp, Drosha, Spdyaos, Oaz1-ps, Impact, Smap2, Gcsh, Mtmr4, Hk2, Hnrnpu, Gng10, Srsf6, Cd24a, Mtm1, Glod4, Ago1,
H2bc21, Ap1s3, Abracl, Uhrf1, Slc16a1, Snx17, Rasa3, Ccnd1, Rps6, Vpreb1a, Rbm8a, Pkm, Atp11b, Ckap4, Ctse, U2af1, Taf5, Srek1, Igkv15-103, Eif2s3y, Esco1, Skp1, Gm6788, 6430706D22Rik, Smim14,
Gm13430, Tubb5, Snapin, Entpd4, Atp5mc3, Stmn1, Sell, Sfpq, Nol10, Hpse, Npm3-ps1, Pgd, Mier3, Cks1b, Ints7, Prdm4, Cdc123, LOC100504952, Spcs2, Hdgf, Mtap, Poldip3, Cycs, LOC100503055, Klhl9,
Ogt, Pop4, Laptm4b, Nherf1, Smarcd2, Tgoln2, Afap1, Dhx30, Klf10, Rsl24d1, Fam168b, Cd47, Fbp1, Rplp1, Ostc, Tnfsf10, Nme2, Padi2, Naxe, Hars1, Smdt1, Snx5, Fbxo7, Itga6, Nars1,
Mex3b, Smg7, Abhd11, Ddx3y, H2aj, Gm10709, Slc14a1, Arid1b, 2600001M11Rik, Ddx39a, Jchain, Srsf9, Hpf1, H2ac23, Nolc1, Rps2, Kdm5d, LOC100505062, Adcy7, Snhg6, Neu3, Crip1, Hspd1, Elob, Eif5a,
Basp1, H2ac25, Naa20, Lsm6, Rps3, Hnrnpf, Dcaf13, LOC100504949, Rps6ka1, Alyref2, Twnk, Ca2, Mcm4, Tm2d3, Ifi35, Wdr43, Fstl3, Btla, Cdc42se2, Rnf40, Map4k1, AW413774, Hnrnpc, Serf2, Hprt1,
Psmd5, Atp5f1a, Eif1b, Ptges3, Serinc3, Adgrl2, Ramac, Zfp706, Dnajc15, Taf9-ps, Sdf2, Rcc2, Gm10482, Wfdc18, Pfdn2, Rrs1, Gm8225, Rmdn3, Trim25, Qser1, Cebpzos, Rps3a1, Trem3, Ywhaz, Gm12508,
Dynlt1a, Vdac2, Mcm3, Edf1, 9530053H05Rik, Nkg7, Slco3a1, Mtmr9, Rnaset2a, BC031181, 1700123O20Rik, Ces2g, Slc25a24, Cldn25, Fkbp3, Tmem223, Gpat3, Slc22a3, Rhob, G3bp1, Mapkapk3, Gas5, Rbm22, Flt3, Csde1,
Cd52, Pdf, Chchd1, Man1a, LOC433053, Zfp251, Pdia4, Hmgn1, Gm5643, Cks2, Usp7, Snrpd3, Bag6, Vcp, Ddit4, Fam107b, Dynll1, Ruvbl1, Hnrnpul1, Hsp90b1, Rps9, 9230111E07Rik, Sdf2l1, Rnf187, LOC100048552,
Pdxp, Il22ra2, Mzb1, Phgdh, Rsrp1, 1110059E24Rik, 4930579G24Rik, BC094435, Ilf2, Klhl42, Lef1, Arl6ip5, Dut, Sec13, Tmem86a, Tmem250, Frmd6, Pold1, Bfsp2, Ccna2, Jup, Cebpa, Serp1, Cnn3, Polr2k,
Mrpl16, Dstn, Erh, Csrnp2, Cyrib, Pgrmc2, Sacm1l, Rsbn1, Efhd2, Serpinf1, Fmnl2, Ms4a3, Lmnb1, Rbbp4, Dntt, Ifi27, Sinhcaf, Sdc4, Ei24, Slc43a3, Srp14, Tubgcp3, Nxt1, Arpp19, Ly86,
Cd81, Arl3, Cdca8, Luc7l3, Mat2b, Psmb6, Arl6ip1, Gm6756, Gm19980, S100a8, Wdr5, Manba, Txlna, Hmgb1, Akap12, Ugdh, Hnrnpm, Dync1li2, Supt16, Wee1, GM19558, Nmi, Tmem18, Dynlrb1, 2700079J08Rik,
Exosc9, Pnp2, Gstm1, GM19586, Gm2710, Mrps28
